Organism: Homo sapiens
Source: Enrichr library HDSigDB Human 2021
Set type: gene signatures collected for Huntington's disease research
Resource: https://www.hdinhd.org/

Genes (13):
ACY3 C9 CALD1 CCL7 HORMAD2 HOXB5 HOXC10 MFGE8 MGST3 NNMT PDE9A RGS2 UBC

Gene list: Genes Up-Regulated In HttQ74 Changed Genes Before Transgene Induction In PC12 Cells GSE10581
Study: GSE10581
